BF-10-IO69_1uM
Homo sapiens, Harmonizome dataset NIBR DRUG-seq U2OS MoA Box Gene Expression Profiles

Dose=1uM, Gemcitabine, DNA Damaging Agent;Ribonucleotide Reductase inhibitor targeting SLC29A1, SLC29A2, RRM1, RRM2, TYMS, SLC29A3 (Novartis, 60750)

Link: https://pubchem.ncbi.nlm.nih.gov/compound/60750
Set type: drug perturbation
Association: gene-drug perturbation associations by differential expression of gene following drug perturbation
Measurement: gene expression by RNA-seq

Increased expression (89):
- LCE1C (late cornified envelope 1C)
- KRTAP2-3 (keratin associated protein 2-3)
- CDPF1 (cysteine rich DPF motif domain containing 1)
- TIMP1 (TIMP metallopeptidase inhibitor 1)
- PHLDA2 (pleckstrin homology like domain family A member 2)
- GDF15 (growth differentiation factor 15)
- BCL2A1 (BCL2 related protein A1)
- S100A2 (S100 calcium binding protein A2)
- TENM4 (teneurin transmembrane protein 4)
- LGALS7B (galectin 7B)
- KISS1 (KiSS-1 metastasis suppressor)
- ESM1 (endothelial cell specific molecule 1)
- LAGE3 (L antigen family member 3)
- C1S (complement C1s)
- SACK1H (scaffolding CK1 anchoring protein H)
- FRMD6 (FERM domain containing 6)
- SUGCT (succinyl-CoA:glutarate-CoA transferase)
- KRT34 (keratin 34)
- IL1A (interleukin 1 alpha)
- IFI27L2 (interferon alpha inducible protein 27 like 2)
- SYTL3 (synaptotagmin like 3)
- OSCAR (osteoclast associated Ig-like receptor)
- NECTIN4 (nectin cell adhesion molecule 4)
- CYP1A1 (cytochrome P450 family 1 subfamily A member 1)
- IL2RB (interleukin 2 receptor subunit beta)
- CLMB (calcimembrin)
- KRT15 (keratin 15)
- APLP1 (amyloid beta precursor like protein 1)
- ATP6V0B (ATPase H+ transporting V0 subunit b)
- PPY (pancreatic polypeptide)
- RNF39 (ring finger protein 39)
- CCN2 (cellular communication network factor 2)
- SLC48A1 (solute carrier family 48 member 1)
- CD3D (CD3 delta subunit of T-cell receptor complex)
- PADI4 (peptidyl arginine deiminase 4)
- KRT17 (keratin 17)
- GRHL3 (grainyhead like transcription factor 3)
- CLTB (clathrin light chain B)
- VAMP5 (vesicle associated membrane protein 5)
- FDXR (ferredoxin reductase)
- GREB1 (growth regulating estrogen receptor binding 1)
- LAMA1 (laminin subunit alpha 1)
- HRNR (hornerin)
- SLC52A1 (solute carrier family 52 member 1)
- STARD10 (StAR related lipid transfer domain containing 10)
- MT2A (metallothionein 2A)
- TGM2 (transglutaminase 2)
- SDC1 (syndecan 1)
- SHC1 (SHC adaptor protein 1)
- MIMS2 (mitochondrial inner membrane structural 2)
- DRAXIN (dorsal inhibitory axon guidance protein)
- CDIP1 (cell death inducing p53 target 1)
- INSL4 (insulin like 4)
- CYGB (cytoglobin)
- LCE1E (late cornified envelope 1E)
- SAA2 (serum amyloid A2)
- FOSB (FosB proto-oncogene, AP-1 transcription factor subunit)
- TBC1D2 (TBC1 domain family member 2)
- PRCD (photoreceptor disc component)
- BDH1 (3-hydroxybutyrate dehydrogenase 1)
- LAPTM5 (lysosomal protein transmembrane 5)
- SMIM29 (small integral membrane protein 29)
- SYTL1 (synaptotagmin like 1)
- AREG (amphiregulin)
- MYL6 (myosin light chain 6)
- SMAGP (small cell adhesion glycoprotein)
- IDH2 (isocitrate dehydrogenase (NADP(+)) 2)
- MUC12 (mucin 12, cell surface associated)
- CCL3 (C-C motif chemokine ligand 3)
- VDR (vitamin D receptor)
- SPHK1 (sphingosine kinase 1)
- GPNMB (glycoprotein nmb)
- RHOG (ras homolog family member G)
- PHPT1 (phosphohistidine phosphatase 1)
- S100A6 (S100 calcium binding protein A6)
- BLCAP (BLCAP apoptosis inducing factor)
- CRYAB (crystallin alpha B)
- PRAF2 (PRA1 domain family member 2)
- RFXANK (regulatory factor X associated ankyrin containing protein)
- DGKA (diacylglycerol kinase alpha)
- SEMA7A (semaphorin 7A (JohnMiltonHagen blood group))
- EPS8L2 (EPS8 signaling adaptor L2)
- BSN (bassoon presynaptic cytomatrix protein)
- CYSRT1 (cysteine rich tail 1)
- TPST1 (tyrosylprotein sulfotransferase 1)
- NLRP3 (NLR family pyrin domain containing 3)
- PCSK1N (proprotein convertase subtilisin/kexin type 1 inhibitor)
- GPX1 (glutathione peroxidase 1)
- C11orf24 (chromosome 11 open reading frame 24)

Decreased expression (166):
DHRS2, TPM1, TMSB4X, HNRNPDL, HSP90AB1, MCM3, CDC20, ANXA2, NPM1, SNX5, HNRNPD, PIF1, USP22, PRAME, FLOT1, TUBB, CCDC167, ACTG1, HNRNPA2B1, LRRN1, NDUFS2, SRSF3, KIF2C, HDGF, CLPTM1L,
MN1, PSRC1, ANXA10, UBE2I, APEX1, RAN, IMPDH2, RBM6, ACKR3, XPO1, LMNB1, RAB13, PTOV1, CNBP, HSPA1A, NAP1L1, CHD4, HNRNPA0, SRSF2, GNB1, PCBP2, MORF4L1, PRDX1, HSPA8, CDKN3,
EDN2, MTMR4, LMNB2, LDHA, KPNB1, NACA2, CITED2, ILF2, CDCA8, AURKA, KRT10, MCM6, BMP4, GADD45B, ACAD9, TRIM16, DNAJC5, HNRNPC, DDIT4, AHNAK, HNRNPK, MAP3K4, SET, MAGED1, SRSF7,
PRC1, PTMA, ID1, METAP1, KHDRBS1, DKC1, HNRNPA1, L1CAM, SYNPO, KIF2A, FZD2, NSD2, TMEM200C, HJURP, HSD17B4, CXCL14, CCT5, TMPRSS4, PRPF38B, SF1, EMC9, PAICS, KTN1, LPIN1, CUL4B,
IRF2BP2, LRPPRC, JPH3, KIF20A, XRCC6, SLC38A2, HDAC2, KBTBD2, KRT80, E2F2, ASPM, NONO, DDB1, PDLIM7, EIF4A2, PCBP1, REPIN1, TARDBP, CCDC85C, ITGAE, GLS2, CEP70, SERBP1, CCDC12, JPT1,
BORA, DDX17, MRFAP1, HMGB2, DCBLD2, RBM3, CIRBP, RBBP4, NLN, MRPL33, DUT, USP39, VCP, TACC3, YBX1, RHOA, GLIS2, SNRPG, PGRMC1, MCM7, DNAJC1, NFYC, TRA2B, SETD2, SFPQ,
FRMD5, NUP98, TYW2, BIRC5, USP9X, ATP5F1A, MCM5, HSPB1, PTRHD1, DUS3L, ANP32E, KPNA2, TRIM13, NCOR1, CAPRIN1, KCNK1
